Organism: Homo sapiens
Source: Enrichr library LINCS L1000 Chem Pert Consensus Sigs
Set type: genes differentially expressed after treatment with a drug or compound
Resource: https://maayanlab.cloud/sigcom-lincs/#/Download

Up-regulated or higher (236):
FKBP11, NQO1, PSPH, TSEN2, AGA, FLG, SLC7A5, ALDH1A3, SEMA4D, ENO2, PHGDH, DET1, BCAT1, BPHL, PTPRZ1, ACTG2, COL6A3, ALDH5A1, CHN2, CHAC1, EIF2S2, SLC3A2, SLC31A1, EIF5, ACTL6A,
CST7, GMDS, ADSL, S100A7, SLC1A4, MAN1C1, SGPP1, PLIN3, SLC1A1, ATIC, PFN2, NUPR1, ENOPH1, DNM1L, STK39, MRPS18B, CHL1, GATC, TLR4, JAG1, WFDC1, TRIB3, APEX1, SLC47A1, FAP,
PSAT1, RAI14, CTH, SEL1L3, RARRES1, SLC25A6, OAS1, CIRBP, RNH1, PYGB, RNASE3, AMZ2, PTX3, SRPX, NPM1, ATF5, COPA, BAMBI, GDF15, AKR1B10, MUC5AC, CLEC11A, ATF4, STC2, NFIL3,
LAGE3, RGS4, ERAP2, LYZ, CBS, SPAG4, FCGR2B, TMEM230, FN1, STEAP1, INHBE, ACP6, ISG15, IGFBP5, DDIT4, VEGFA, EIF4EBP1, COG2, CRISP3, ERGIC3, AKR1B1, NME1, CYB5A, DCUN1D4, IFI44L,
SERPINB3, PCNA, ANXA1, MRS2, THBS1, POPDC3, STAT1, TRAM1, COG7, LDB3, SEMA5A, SLC7A1, GCFC2, IFIT1, SERPINB6, DHRS3, INTS7, NPIPB3, THBS2, PCK2, TUBB, RPP40, ASNS, ASRGL1, GNAQ,
S100P, NIP7, RSL1D1, SERPINB2, CAMK2N1, EIF4A3, USP18, MAL, SRSF1, IDH1, AMACR, MME, DCXR, RNF167, ITGA4, MIPEP, ADPRM, KIF3B, GK3, DSTN, ZNF652, CDH2, TSPAN8, AK4, GOT1,
OAS2, PPM1H, ACTA2, RCAN1, CSTA, EXOSC5, RIOX2, VAT1, ZNF91, EDEM3, DYRK4, RBM3, NAV3, CEMIP, DHRS9, RRS1, CREB3L1, MOCOS, RFNG, IL1A, SULF1, VLDLR, C1QTNF3, CTSG, PNMA2,
ALDH1A1, PRNP, ZMAT3, ESRP1, RFC2, EAF2, PYCR1, TRIB2, IL1R1, XPOT, COPS7A, JPT1, LCK, WT1, MMP1, SLC1A5, MEIS1, TRMT2B, SHMT2, IFI27, AKAP1, DKK1, AKAP12, SMYD2, SLC7A11,
TCEA1, AIMP2, RMND1, CAPN3, CEBPG, QRSL1, AQP3, CCNB1IP1, DDIT3, CCPG1, SDHAF3, XBP1, HLTF, SIRT5, IER3IP1, CLC, IGLL1, CD3E, LCN2, MYH10, ACOT7, MS4A1, SLC4A4, LGALS3BP, TGFA,
VDAC1, ALDH3B1, ADAM10, NVL, POLG2, LMO4, ME2, HSPA2, LOX, RNASET2, RNF170

Down-regulated or lower (248):
SFRP1 MEST HBP1 USP12 TESC CKS2 MMP10 BTG3 TYMP TMEM176B TMEM176A PTGER4 BAG3 CPB1 PPFIA1 PGGHG DLD CENPE PCP4 SLC30A1 PNISR NOTCH1 TNNT1 PRRC2C GABRP
TCF4 SOD3 FXYD5 CTSZ SLCO4A1 RGCC KRT17 HSPB8 TENT4A SUSD4 CHI3L1 FUT1 CD93 TRIP6 CCL4 WASF2 ETF1 SH3BGRL3 MYBPC1 RNF38 MRPL13 DCHS1 GRK5 GRIA2 NPY1R
HSPB1 IL27RA LRCH4 MCTP2 RGS2 CD40 SPRY1 MOB4 FADS2 S100A4 CD163 INHBB NINJ1 IRS1 CYP1B1 C1QA TESK1 PLEKHM1 ARMCX1 MT1F MMP2 STAT6 PTPRE SNAP25 HECA
PELI1 ERG PIAS1 SUB1 CD9 MAPKAPK2 GAL FMOD CIAPIN1 PDE2A RANBP2 TSPAN13 SERPINB9 GJA1 NOTCH2 SEMA6A INSR CLDN1 MGLL RUNX3 BMP2 HTATIP2 CHRDL1 FOXO1 DST
HSPA4L PSME4 NECTIN2 SPP1 MDFIC SRRM2 RTN2 EFNA1 MT1E ATP1B3 SESN1 LAMB3 GABRE MT1M ESR1 HOXC6 ORM1 ZNF267 KIAA0232 SERPINA1 SLIT2 RND3 GAB2 FKBP4 PTPRN2
PGF AGRN LRP10 BCL3 DNAJB4 CAPZA2 TTC39A FUBP1 CHST2 STK17A SDC2 RLF ZMYM2 TUBA4A NAV2 ZBTB18 ISCA1 NFKBIA PLA2G2A TRPS1 ABCB6 RAB13 MGRN1 LPL NTRK2
ACSL1 LAPTM5 KIF20A NOVA1 TFF1 WTAP TMED5 TGFB1 UCP2 TMEM158 CDC42EP3 CCND3 P3H2 CDK11A CDH5 FBN2 CES1 IL10RA GBP2 BCAM FABP4 MAPK8IP3 EMP3 AZGP1 TLE4
AHDC1 ARNT2 TNFRSF1B CRABP2 KCNK3 INSIG1 ANKRD10 GEM IER5 LY6E TNFRSF10B PLXND1 PIP RBPMS NDNF CRYAB ACKR3 CA2 TPST2 SEC14L1 RELB DNAJA3 GLA KRT15 NRCAM
SEC24B HOPX ADIRF WBP1L LTBP4 SAMSN1 CLIC2 VTCN1 MMP7 STUB1 CDC42 RAPGEF2 MLLT3 LIMS1 BTG2 PFKFB3 PDE4A KRT14 C1QB CXCL14 PDLIM4 CA12 ADGRF5 USP3 SIK1
ANO1 CD44 LSM5 SLTM PTPN6 CCND2 RASL12 TCIRG1 PTMS SETBP1 TMPRSS3 GPX3 TFPI PNN FADS1 HSPA1A EXT1 RFC5 MFAP2 RAPGEF5 OLFM1 RGS5 SHOX2

Set: CGI-1746
